# NFE2L2 KO MOUSE GSE39629 CREEDSID GENE 2196 DOWN

Organism: Mus musculus (genes given as human orthologs)
Source: ChEA3 benchmark signatures
Content: genes that go down after a single transcription factor is knocked out, knocked down or overexpressed (GEO study)

Genes (135):
- A1BG (alpha-1-B glycoprotein)
- ABCA13 (ATP binding cassette subfamily A member 13)
- ABCC2 (ATP binding cassette subfamily C member 2)
- ACOT6 (acyl-CoA thioesterase 6)
- ACSM5 (acyl-CoA synthetase medium chain family member 5)
- ADAD2 (adenosine deaminase domain containing 2)
- ADGRB3 (adhesion G protein-coupled receptor B3)
- ADGRL4 (adhesion G protein-coupled receptor L4)
- AHSG (alpha 2-HS glycoprotein)
- AIM2 (absent in melanoma 2)
- AMBP (alpha-1-microglobulin/bikunin precursor)
- ANXA3 (annexin A3)
- ASIC2 (acid sensing ion channel subunit 2)
- ATP10B (ATPase phospholipid transporting 10B (putative))
- ATP9B (ATPase phospholipid transporting 9B)
- BAAT (bile acid-CoA:amino acid N-acyltransferase)
- BCL2L10 (BCL2 like 10)
- BRICD5 (BRICHOS domain containing 5)
- BRINP3 (BMP/retinoic acid inducible neural specific 3)
- CAPS2 (calcyphosine 2)
- CARMIL3 (capping protein regulator and myosin 1 linker 3)
- CBR3 (carbonyl reductase 3)
- CCDC60 (coiled-coil domain containing 60)
- CDC123 (cell division cycle 123)
- CENPC (centromere protein C)
- CHRDL2 (chordin like 2)
- CHRM2 (cholinergic receptor muscarinic 2)
- CHRNA2 (cholinergic receptor nicotinic alpha 2 subunit)
- CIMIP2A (ciliary microtubule inner protein 2A)
- CLDN11 (claudin 11)
- CLDN16 (claudin 16)
- CLDN8 (claudin 8)
- CLEC12A (C-type lectin domain family 12 member A)
- COQ3 (coenzyme Q3, methyltransferase)
- COX7B2 (cytochrome c oxidase subunit 7B2)
- CPA1 (carboxypeptidase A1)
- CXCL3 (C-X-C motif chemokine ligand 3)
- DMRT2 (doublesex and mab-3 related transcription factor 2)
- DPYSL4 (dihydropyrimidinase like 4)
- DSC1 (desmocollin 1)
- ELOVL4 (ELOVL fatty acid elongase 4)
- EPHA10 (EPH receptor A10)
- ESD (esterase D)
- FANCD2OS (FANCD2 opposite strand)
- FBXO24 (F-box protein 24)
- FGG (fibrinogen gamma chain)
- FSBP (fibrinogen silencer binding protein)
- G6PC2 (glucose-6-phosphatase catalytic subunit 2)
- GCLC (glutamate-cysteine ligase catalytic subunit)
- GCSAM (germinal center associated signaling and motility)
- GKN2 (gastrokine 2)
- GPR12 (G protein-coupled receptor 12)
- GSTA3 (glutathione S-transferase alpha 3)
- GSTM1 (glutathione S-transferase mu 1)
- GSTM3 (glutathione S-transferase mu 3)
- GSTP1 (glutathione S-transferase pi 1)
- HAMP (hepcidin antimicrobial peptide)
- HORMAD2 (HORMA domain containing 2)
- HOXB5 (homeobox B5)
- IFNB1 (interferon beta 1)
- IQSEC3 (IQ motif and Sec7 domain ArfGEF 3)
- KCNF1 (potassium voltage-gated channel modifier subfamily F member 1)
- KCNK2 (potassium two pore domain channel subfamily K member 2)
- KCNV2 (potassium voltage-gated channel modifier subfamily V member 2)
- KLHL14 (kelch like family member 14)
- KLHL4 (kelch like family member 4)
- KNG1 (kininogen 1)
- LGALS12 (galectin 12)
- LHFPL3 (LHFPL tetraspan subfamily member 3)
- LMNTD1 (lamin tail domain containing 1)
- LRRC34 (leucine rich repeat containing 34)
- LYZL1 (lysozyme like 1)
- MAB21L3 (mab-21 like 3)
- MCC (MCC regulator of Wnt signaling pathway)
- MCMDC2 (minichromosome maintenance domain containing 2)
- MFF (mitochondrial fission factor)
- MGST1 (microsomal glutathione S-transferase 1)
- MIA2 (MIA SH3 domain ER export factor 2)
- MMP12 (matrix metallopeptidase 12)
- MROH9 (maestro heat like repeat family member 9)
- MYL10 (myosin light chain 10)
- MYT1L (myelin transcription factor 1 like)
- NAT1 (N-acetyltransferase 1)
- NFE2L2 (NFE2 like bZIP transcription factor 2)
- NOBOX (NOBOX oogenesis homeobox)
- NOL4 (nucleolar protein 4)
- NQO1 (NAD(P)H quinone dehydrogenase 1)
- NR1I4 (nuclear receptor subfamily 1 group I member 4)
- NRG3 (neuregulin 3)
- NUF2 (NUF2 component of NDC80 kinetochore complex)
- NXPH2 (neurexophilin 2)
- OXTR (oxytocin receptor)
- PATE4 (prostate and testis expressed 4)
- PCDH10 (protocadherin 10)
- PDGFB (platelet derived growth factor subunit B)
- PEBP4 (phosphatidylethanolamine binding protein 4)
- PEG10 (paternally expressed 10)
- PIP5K1B (phosphatidylinositol-4-phosphate 5-kinase type 1 beta)
- PIP5KL1 (phosphatidylinositol-4-phosphate 5-kinase like 1)
- PIWIL4 (piwi like RNA-mediated gene silencing 4)
- PLA2G10 (phospholipase A2 group X)
- PLD5 (phospholipase D family member 5)
- PLG (plasminogen)
- PMP2 (peripheral myelin protein 2)
- POF1B (POF1B actin binding protein)
- POU3F4 (POU class 3 homeobox 4)
- PPARG (peroxisome proliferator activated receptor gamma)
- PTGR1 (prostaglandin reductase 1)
- PTPN20 (protein tyrosine phosphatase non-receptor type 20)
- RASGRF2 (Ras protein specific guanine nucleotide releasing factor 2)
- RESP18 (regulated endocrine specific protein 18)
- RNF182 (ring finger protein 182)
- SERPINA11 (serpin family A member 11)
- SERPINA5 (serpin family A member 5)
- SHISAL2B (shisa like 2B)
- SLC24A1 (solute carrier family 24 member 1)
- SLC25A19 (solute carrier family 25 member 19)
- SLITRK5 (SLIT and NTRK like family member 5)
- SMCP (sperm mitochondria associated cysteine rich protein)
- SNX31 (sorting nexin 31)
- SOSTDC1 (sclerostin domain containing 1)
- SPACA1 (sperm acrosome associated 1)
- SPP2 (secreted phosphoprotein 2)
- SPRY3 (sprouty RTK signaling antagonist 3)
- TAFA1 (TAFA chemokine like family member 1)
- TICAM2 (TIR domain containing adaptor molecule 2)
- TINAG (tubulointerstitial nephritis antigen)
- TMEM132D (transmembrane protein 132D)
- TMEM232 (transmembrane protein 232)
- TMPRSS11E (transmembrane serine protease 11E)
- TMPRSS4 (transmembrane serine protease 4)
- TRIM31 (tripartite motif containing 31)
- VSX1 (visual system homeobox 1)
- YPEL2 (yippee like 2)
- ZSWIM2 (zinc finger SWIM-type containing 2)
